# BRD-K51318897_-666_HT29_6.0_h_10.0_um

Organism: Homo sapiens
Source: Harmonizome dataset LINCS L1000 CMAP Signatures of Differentially Expressed Genes for Small Molecules
Set type: small molecule perturbation
Association: gene-small molecule associations by differential expression of gene following small molecule perturbation
Measurement: gene expression by L1000 assay

Increased expression (24):
ALDH1A3, BPHL, CALD1, CCN2, CD24, DCK, DKK1, FGFR3, FHL2, FOSL1, GPX1, HMGCS1, JUN, KLF6, PRSS23, RHCG, S100A10, SFN, SQLE, TPM1, TPM4, TUBB2A, UGCG, YTHDF1

Decreased expression (16):
- 1060P11.3
- BHLHE41 (basic helix-loop-helix family member e41)
- C14orf132 (chromosome 14 open reading frame 132)
- COL1A2 (collagen type I alpha 2 chain)
- COL3A1 (collagen type III alpha 1 chain)
- EIF5A (eukaryotic translation initiation factor 5A)
- ENPP2 (ectonucleotide pyrophosphatase/phosphodiesterase 2)
- IGL (immunoglobulin lambda locus)
- NEFH (neurofilament heavy chain)
- PIK3C2B (phosphatidylinositol-4-phosphate 3-kinase catalytic subunit type 2 beta)
- PLEKHM1 (pleckstrin homology and RUN domain containing M1)
- PTGS2 (prostaglandin-endoperoxide synthase 2)
- RAP1GAP (RAP1 GTPase activating protein)
- RGS2 (regulator of G protein signaling 2)
- TCIM (transcriptional and immune response regulator)
- TMSB15A (thymosin beta 15A)
